Organism: Homo sapiens
Source: Harmonizome dataset LINCS L1000 CMAP Chemical Perturbation Consensus Signatures
Set type: small molecule perturbation
Association: gene-small molecule associations by differential expression of gene following small molecule perturbation
Measurement: gene expression by L1000 assay

Increased expression (277):
CD40, BACE2, MAMLD1, KIAA0753, NOS3, CASP7, ABHD6, SLC37A4, EPHA4, CCNB2, PTTG1IP, SIRT3, RBM34, ADCY1, PSMD4, GYPB, TENM1, TRIP4, UNC5C, TIMP1, PPARG, TMC6, FGF23, DNAJB6, LYST,
RUFY1, DYNLT3, HLA-DOA, HSD17B11, TXNDC9, CALCR, MYO9A, NEO1, GGCT, ITGA7, AVL9, TRPM4, XIAP, CCL22, ENTREP2, SATB2, ABTB2, UBA5, ALDH1L1, HAND2, PPP2R3A, PFKP, OXA1L, MFSD12, FAM114A2,
PMS1, KCNQ2, FH, ARVCF, MYL7, DNAJC12, SLC35G2, PRPF3, OGDHL, CYCS, DOK5, PARP6, KCTD14, SDHAP1, C1QTNF1, PER3, RIC8A, ESRRG, RAB11A, DIAPH1, CHST8, TTC39A, DYNC2I1, POU3F1, ARHGAP21,
RREB1, XIC, CNMD, PTGER3, ACADS, EIF5B, TM7SF2, C3orf18, ZNF783, NELFA, TNFAIP6, ATP11A, CITED2, PRKCE, CCN3, CTNNA1, TNFSF12, SDHA, SLC43A3, NOD1, TTC4, PPIG, PRRG1, RNASE2, NGF,
CACNG2, FZD5, CST7, TRAPPC14, CPOX, SLC28A1, RRS1, BTF3P11, TMEM80, FCER2, PPARGC1A, ADGRL2, DLAT, NUDT7, KCNK5, TP53BP2, ELAVL3, ACAD10, ALX3, BEND5, LONRF3, SIGIRR, EIF3K, TALDO1, HLA-DMA,
RBM41, EFEMP2, NPY2R, CTAG2, DMWD, ZNF23, ENAH, NPY1R, NFIC, RGS6, DLG4, RNASE3, CHI3L1, GDAP1L1, B3GAT1, SNRPA, NOX5, ACADM, CELF3, RASGRP3, CRH, FLNB, SMPD1, MRPS30, CTSV,
NEUROD6, ADM, PRDX6, DUOX2, CHD3, MOK, TP53I11, TNPO3, SYN1, DIO3, TRIM17, FARS2, HCRTR2, CEND1, RHOF, PTH2R, IMMT, GNAT1, ARMCX2, PCSK1, SEC11A, OLA1, CTAGE9, PWP2, CCL17,
ZNF205, DCTN4, HOXC5, RASGRF1, PSEN2, MFGE8, HILPDA, RASA4, S100G, TMEM254, SERPINA6, CCNL2, ZIC3, SIGLEC15, ALK, DPF3, NXT2, SSX7, ZNF552, CACNA1G, STC2, STC1, TBKBP1, GPR157, ZKSCAN3,
CYP26B1, RHAG, COX5B, LY75, SPG11, BEX1, FSCN1, NDST4, SNCG, HMG20B, NKX2-2, QTMAN, RPL4, FLNC, GP1BB, POFUT2, ITM2A, ROR1, VPS45, ZNF146, CCNB1IP1, PLIN2, MAP2K4, DUSP2, MASP1,
IGFBP5, PHKA2, NFE2L3, KHSRP, CPT2, NUP98, HTATIP2, BDNF, NFATC4, MACIR, PART1, LGR4, MAST4, KNTC1, KIR2DS4, ZIC1, FAT4, RAB13, TNC, NMB, SLCO4A1, SLC16A3, NUP43, ZNF143, ELANE,
TNK1, SCGB1D1, TRPM3, CPE, USP24, RFPL1S, WHR1, LSS, IREB2, ZBTB22, POGLUT1, ZNF22, OLFML3, CYP1A1, ABCC4, LRRC17, LCP1, FNBP1, PTPRH, AVIL, LRRN3, NINL, DLG5, EHHADH, TRIP11,
NSD2, GRIN2B

Decreased expression (302):
E2F2, FGFR4, TARBP1, NUDT9, AGR2, CXXC4, ST6GALNAC2, TTC12, DPEP1, SLC6A4, DIXDC1, ADGRE1, LRRC36, CDCA4, CDC20, PCDHA6, CARMIL1, PLEK2, TRIM14, LTBP2, SPATS2, BTG2, ROS1, GEMIN8, ASAP2,
LDLRAD4, CLCA2, MEGF9, CYP4F11, TLR5, FGFBP1, ARPP21, NOTCH1, ATP9A, GPX2, ZNF14, ATP2C2, GASK1B, CELP, SCAF11, EPHB3, CORO2A, LAD1, TRIM32, SDC1, H2AZ1, RIBC2, TMEM268, NCF4, SFN,
TBXT, VEGFD, GIMAP5, ANOS1, SEMA3D, SPCS3, PIP5K1B, SKIL, IL33, TSSK2, CENPM, PDZD2, GPR6, PACRG, AMOT, ID3, EGF, SLC2A8, PRELP, SFTPD, FOXO1, SPR, DRAM1, TULP4, CSN2,
YBX2, TPPP3, DXO, CORO1A, RPS4Y1, AKAP4, GAPVD1, CKS2, MAP2, NUSAP1, CDS1, RAPGEF2, SCN7A, ZNF365, SASH3, LAMC3, ACTL7A, RNF19B, CD101, KCNMB3, GP2, SERPINB5, ZHX2, CCR5, COBL,
DOK3, RAB30, COPS7A, IL12RB1, MCC, FXYD3, CISH, SIAH1, CCDC22, STON1, HEXB, CABYR, PSAP, TULP1, NUDT2, TCL1A, SERPINI2, ELP5, SLC35D1, ZBBX, FCN3, ULK2, CFAP45, PRAMEF12, NAA16,
UCK2, FAM184A, CDK17, NRXN1, FZD8, BMP8B, TAF7L, TSNAXIP1, GLP2R, PACC1, ACRV1, TOX3, SPTBN1, SORL1, TUBA4B, EIF5, ZNRF4, C1QA, ITGAE, ZMYND10, AKAP3, RAB14, CATSPERG, COL10A1, OAS2,
IL22RA1, H2AP, DEDD, TAS2R3, GPR35, TNNC1, MANBA, ZNF460, FBN1, TLR7, RPGR, ABCC9, CD320, EEF1D, AKAP5, CD300C, DBF4B, ARL3, CBFB, GJB5, LENEP, TEKT2, GJB3, ITGB1BP1, HERC6,
SUSD6, PSME4, ZP2, P2RX7, SIRPG, SIX3, NRTN, TEX10, DNAI2, PLEKHB1, FHIT, CHPT1, PLA2G1B, COL17A1, ITPR2, ACSBG2, LRP6, SLC4A8, GH1, C3orf52, C3AR1, DUOX1, RASSF2, NINJ1, ELF1,
POLDIP2, PPID, BMP8A, TPM4, CPN1, ABCC2, EXO5, C11orf16, MAPKAP1, YWHAQ, KLF3, DNAI1, NCDN, MTNR1A, PDPN, MC2R, TLR8, DGKE, REPS1, SFTPC, SLC35H1, RARB, AUTS2, IL21, PPP2R2A,
TSBP1, MBD2, UBFD1, SHFL, RDH8, SULT1A1, GSTM5, INPP5A, IFI35, CDH7, CNOT7, NDNF, DIO2, ARPP19, TMEM156, MSH4, COL4A6, ZNF135, DNAH3, HCLS1, BTN2A3P, MEP1B, TESPA1, MYH13, NUAK1,
SPOCK1, ATAD5, RNF123, IQGAP2, ZC2HC1C, GPRC5D, ARID4B, MTTP, DNAH17, TNFSF15, CACNA2D2, NEBL, THUMPD2, ADH1B, HTR2B, C1QB, CSH1, LGALS9, ZSCAN5A, FNDC11, P2RX5, RAP1GDS1, GUCY1A1, KIAA0319, NCOA2,
NFKB1, DSTYK, CD14, JPH3, PKNOX2, PBK, SMCP, NUDT4, PDK3, DNAJC22, HTR1D, ABCG1, PGK2, RSPH14, ADGRE2, LRRC1, CENPT, MGMT, SLC2A9, SLC7A7, CRISP2, PDHA2, ISG20L2, HS3ST3A1, CYP4F3,
LALBA, TLR6

Set: BRD-K41141507
